# oxyphenbutazone-4506

Organism: Homo sapiens
Source: Harmonizome dataset CMAP Signatures of Differentially Expressed Genes for Small Molecules
Set type: small molecule perturbation
Association: gene-small molecule associations by differential expression of gene following small molecule perturbation
Measurement: gene expression by microarray

Increased expression (99):
- ADAMTS1 (ADAM metallopeptidase with thrombospondin type 1 motif 1)
- AKAP8L (A-kinase anchoring protein 8 like)
- APAF1 (apoptotic peptidase activating factor 1)
- ARHGAP22 (Rho GTPase activating protein 22)
- ARNT (aryl hydrocarbon receptor nuclear translocator)
- ARSD (arylsulfatase D)
- ASPSCR1 (ASPSCR1 tether for SLC2A4, UBX domain containing)
- ATAT1 (alpha tubulin acetyltransferase 1)
- ATP9A (ATPase phospholipid transporting 9A)
- BMPR1B (bone morphogenetic protein receptor type 1B)
- CD68 (CD68 molecule)
- CDKN1C (cyclin dependent kinase inhibitor 1C)
- CHST4 (carbohydrate sulfotransferase 4)
- CLEC3B (C-type lectin domain family 3 member B)
- CNR2 (cannabinoid receptor 2)
- CREB3L1 (cAMP responsive element binding protein 3 like 1)
- CSF2RA (colony stimulating factor 2 receptor subunit alpha)
- CYTH1 (cytohesin 1)
- DDX51 (DEAD-box helicase 51)
- DENND6B (DENN domain containing 6B)
- DHX34 (DExH-box helicase 34)
- DMXL2 (Dmx like 2)
- DUSP9 (dual specificity phosphatase 9)
- ELN (elastin)
- ELOVL2 (ELOVL fatty acid elongase 2)
- EPN1 (epsin 1)
- ETS1 (ETS proto-oncogene 1, transcription factor)
- EXOG (exo/endonuclease G)
- FAM234B (family with sequence similarity 234 member B)
- FAS (Fas cell surface death receptor)
- FCGR2C (Fc gamma receptor IIc (gene/pseudogene))
- FGFR4 (fibroblast growth factor receptor 4)
- FUBP1 (far upstream element binding protein 1)
- GABARAPL1 (GABA type A receptor associated protein like 1)
- GABARAPL3 (GABA type A receptor associated protein like 3 (pseudogene))
- GLP1R (glucagon like peptide 1 receptor)
- GPATCH4 (G-patch domain containing 4 (gene/pseudogene))
- GPLD1 (glycosylphosphatidylinositol specific phospholipase D1)
- GSN (gelsolin)
- GSTT4 (glutathione S-transferase theta 4)
- HAB1
- HEMK1 (HemK methyltransferase 1, mitochondrial release factors N(5)-glutamine)
- HMOX1 (heme oxygenase 1)
- HSPA6 (heat shock protein family A (Hsp70) member 6)
- IKZF1 (IKAROS family zinc finger 1)
- INSR (insulin receptor)
- ITGB3 (integrin subunit beta 3)
- KANSL3 (KAT8 regulatory NSL complex subunit 3)
- KCTD17 (potassium channel tetramerization domain containing 17)
- KLF12 (KLF transcription factor 12)
- KLF6 (KLF transcription factor 6)
- KMT2A (lysine methyltransferase 2A)
- LHX2 (LIM homeobox 2)
- LIG3 (DNA ligase 3)
- MAL (mal, T cell differentiation protein (MAL blood group))
- MAPRE3 (microtubule associated protein RP/EB family member 3)
- MEGF9 (multiple EGF like domains 9)
- MIOS (meiosis regulator for oocyte development)
- MLLT10 (MLLT10 histone lysine methyltransferase DOT1L cofactor)
- MMP14 (matrix metallopeptidase 14)
- MON2 (MON2 regulator of endosome-to-Golgi trafficking)
- MYH14 (myosin heavy chain 14)
- MYL10 (myosin light chain 10)
- NFATC1 (nuclear factor of activated T cells 1)
- NOTCH4 (notch receptor 4)
- OAS1 (2'-5'-oligoadenylate synthetase 1)
- OLFML2B (olfactomedin like 2B)
- OTOR (otoraplin)
- PADI2 (peptidyl arginine deiminase 2)
- PDE10A (phosphodiesterase 10A)
- PDE4B (phosphodiesterase 4B)
- PDPR (pyruvate dehydrogenase phosphatase regulatory subunit)
- PIP5K1A (phosphatidylinositol-4-phosphate 5-kinase type 1 alpha)
- PKNOX2 (PBX/knotted 1 homeobox 2)
- PPARD (peroxisome proliferator activated receptor delta)
- PVR (PVR cell adhesion molecule)
- RAB31 (RAB31, member RAS oncogene family)
- RARA (retinoic acid receptor alpha)
- RBM34 (RNA binding motif protein 34)
- RUNX1 (RUNX family transcription factor 1)
- RUNX2 (RUNX family transcription factor 2)
- SMAD1 (SMAD family member 1)
- STOML1 (stomatin like 1)
- SWAP70 (switching B cell complex subunit SWAP70)
- TACR1 (tachykinin receptor 1)
- TFAP2C (transcription factor AP-2 gamma)
- TMEM74B (transmembrane protein 74B)
- TNFSF9 (TNF superfamily member 9)
- TPM3 (tropomyosin 3)
- TRPM3 (transient receptor potential cation channel subfamily M member 3)
- TTC12 (tetratricopeptide repeat domain 12)
- VAV2 (vav guanine nucleotide exchange factor 2)
- VCX2 (variable charge X-linked 2)
- YPEL1 (yippee like 1)
- ZC2HC1C (zinc finger C2HC-type containing 1C)
- ZFP36L2 (ZFP36 like 2 zinc finger CCCH-type)
- ZNF154 (zinc finger protein 154)
- ZNF747 (zinc finger protein 747)
- ZSCAN2 (zinc finger and SCAN domain containing 2)

Decreased expression (97):
CARF, SELL, CD101, LINC00260, SAA4, H3C8, LETM1, CSF1R, HOXA6, KCNS1, EPHX2, TRPV6, SLC9A5, H1-4, GRWD1, LYL1, LY86, TCTN2, ST6GALNAC2, CCNO, SLC5A5, HPN, NPIPB15, MTHFSD, CISH,
SCML2, H2AC18, CNGB3, PCDHA9, BTBD18, SUV39H2, MYL5, HOXA4, DDN, LRRK1, PADI1, GPRIN2, LOC257152, GRAMD1C, C3, C1orf105, MGP, NEK11, WFDC2, LTC4S, IL33, RIBC2, TM6SF1, DGKE, SLC25A21,
NKX3-2, H3C3, CCDC106, MYL12A, FRMD1, CRYGC, MNX1, PLEKHS1, ZNF639, CDHR2, NACA2, DPF3, ARMCX4, SLC25A40, MFAP2, ARHGEF38, ATP6V1G2, H4C4, KCNMB4, RNPEPL1, F3, C14orf93, CHRNB1, TNS2, NCS1,
SYT17, SGK2, GPR19, GAL3ST4, SLC16A10, LIMD2, ZNF492, H1-3, ADGRB2, CCL27, DEPTOR, RPGR, NPHS2, AGMAT, AGPAT4, HROB, H4C3, RNF2, PRKAR2B, ELMO3, FCGR2A, GTF2A1
